# PMAIP1

Organism: Homo sapiens
Source: Harmonizome dataset CM4AI KOLF21J CRISPRi Gene Perturbation Atlas
Set type: gene perturbation
Association: gene-gene perturbation associations by differential expression of gene A following perturbation of gene B
Measurement: gene expression by RNA-seq

phorbol-12-myristate-13-acetate-induced protein 1.  (NCBI Entrez Gene Database, 5366)

Increased expression (210):
C9, LY86, SLC26A4, TRIM10, PCDHGB3, LRRC56, FFAR4, ARHGAP36, APOA2, RHOXF2B, SIX2, OR2A1, PLD4, C7orf57, S100G, TCF23, RNF113B, DSG1, TLE6, OASL, SIGLEC5, C19orf67, PTGS2, LGALS4, MYO1A,
CLEC14A, HMX3, HMX1, MAS1, NMUR2, TAS2R13, S100A1, F2, ADAD2, CXCL2, TRPV6, GNAT3, FSCN2, MS4A15, KCNE2, CAPN7, OR6J1, C6, LOC124906892, H2BC3, WDR97, ACOD1, HJV, PLAAT4, FYB1,
MCHR2, RAX2, DEFB131B, SEPTIN12, DEFB131A, LOC128125816, FAM90A12, SPATA31H1, LY6S, CIMAP1B, H3C14, MYMK, LHFPL7, AANAT, CD300LF, KRTAP7-1, FAM228A, ABCA8, ARL14EPL, OR7D2, MCM3, OR13H1, ROPN1, LY6K, OR52E6,
GRAP, CXCL13, TMIGD1, SMLR1, ABCC12, OR1C1, RDH8, MYEOV, FCMR, GDF9, FGF7, RGSL1, SEC14L3, PLA2G4D, TEKT5, HSF4, HELT, AGR2, P2RX1, KLK15, GOLGA6D, PRDM9, CHRNA6, GH1, NAT16,
CETP, KRT14, ESAM, CLDN34, HBE1, IL21R, PRM2, EREG, GAL3ST2, VAX2, C16orf78, APOH, HUS1B, PYHIN1, IFITM5, TBPL2, MS4A1, SULT1C3, HLA-DOB, FXYD3, LRRN4, SERPINB7, COX14, PRG2, NPC1L1,
GAS2L2, CLEC2A, PTCH2, DDI1, GPT, ALPP, GPR142, LY96, CD8A, CACNA2D4, ARL13A, FCER1A, RNF148, PIP, GPR17, OTP, DNER, UQCC6, MROH5, VSTM2B, C10orf105, C14orf39, SPIN4, LAD1, C11orf42,
DCAF12, BTN3A3, CDK20, ACOX1, SPAM1, NBPF11, ZNF462, TRIM28, BDKRB2, LY6L, AMN, IPMK, SAT1, ETNK1, MC5R, RADX, SLC51B, UNC5C, BRD1, SYNJ2BP, SUFU, BRPF1, LRPAP1, SEMA4B, RNF34,
EXOSC9, CCBE1, CACNA1G, SYNJ2, C12orf76, C5orf15, TLE2, HEG1, CRIP3, CMTR2, ZCCHC2, OTX2, DNAJB4, SCN11A, REC8, GPR137B, SON, DPPA2, WDR86, AFG2B, DZIP1, MOAP1, SUOX, TIMM10, EPHB1,
SORBS2, CPLX1, AMDHD2, GPX7, SCN5A, COQ8A, WRN, GAB1, GLIS2, HK1

Decreased expression (102):
- CSNK2A2IP (casein kinase 2 subunit alpha' interacting protein)
- C1QTNF1 (C1q and TNF related 1)
- SCARA5 (scavenger receptor class A member 5)
- DNAJC5G (DnaJ heat shock protein family (Hsp40) member C5 gamma)
- FNDC7 (fibronectin type III domain containing 7)
- SLC6A3 (solute carrier family 6 member 3)
- KCNIP2 (potassium voltage-gated channel interacting protein 2)
- FGF9 (fibroblast growth factor 9)
- PCDHGA11 (protocadherin gamma subfamily A, 11)
- GRM6 (glutamate metabotropic receptor 6)
- TGM6 (transglutaminase 6)
- CYP3A43 (cytochrome P450 family 3 subfamily A member 43)
- GSC (goosecoid homeobox)
- TIMD4 (T cell immunoglobulin and mucin domain containing 4)
- TRPA1 (transient receptor potential cation channel subfamily A member 1)
- H3-7 (H3.7 histone (putative))
- IHO1 (interactor of HORMAD1 1)
- ACP4 (acid phosphatase 4)
- AJM1 (apical junction component 1 homolog)
- STYXL2 (serine/threonine/tyrosine interacting like 2)
- PNLIPRP1 (pancreatic lipase related protein 1)
- ADGRG3 (adhesion G protein-coupled receptor G3)
- DUSP8 (dual specificity phosphatase 8)
- ABCC11 (ATP binding cassette subfamily C member 11)
- WDR64 (WD repeat domain 64)
- PAPOLB (poly(A) polymerase beta)
- CCNO (cyclin O)
- PRSS53 (serine protease 53)
- CLIC5 (CLIC family member 5)
- CHIT1 (chitinase 1)
- BTNL8 (butyrophilin like 8)
- KCNK4 (potassium two pore domain channel subfamily K member 4)
- CLRN1 (clarin 1)
- SYT5 (synaptotagmin 5)
- PMAIP1 (phorbol-12-myristate-13-acetate-induced protein 1)
- KISS1 (KiSS-1 metastasis suppressor)
- MAPK8 (mitogen-activated protein kinase 8)
- LMOD3 (leiomodin 3)
- GJC2 (gap junction protein gamma 2)
- ZNF726 (zinc finger protein 726)
- MUC19 (mucin 19, oligomeric (gene/pseudogene))
- NELL1 (neural EGFL like 1)
- MYOZ1 (myozenin 1)
- TMED6 (transmembrane p24 trafficking protein 6)
- CFAP73 (cilia and flagella associated protein 73)
- CYP20A1 (cytochrome P450 family 20 subfamily A member 1)
- OLFM3 (olfactomedin 3)
- PAK1 (p21 (RAC1) activated kinase 1)
- EIF3J (eukaryotic translation initiation factor 3 subunit J)
- ALKAL1 (ALK and LTK ligand 1)
- LRRC36 (leucine rich repeat containing 36)
- TCF20 (transcription factor 20)
- ROBO2 (roundabout guidance receptor 2)
- ZNF121 (zinc finger protein 121)
- RIMKLB (ribosomal modification protein rimK like family member B)
- PNPLA2 (patatin like domain 2, triacylglycerol lipase)
- LATS1 (large tumor suppressor kinase 1)
- TNFAIP3 (TNF alpha induced protein 3)
- BLTP1 (bridge-like lipid transfer protein family member 1)
- WNT5B (Wnt family member 5B)
- LINC02983 (long independently transcribed non-coding RNA 2983)
- MTHFSD (methenyltetrahydrofolate synthetase domain containing)
- THNSL2 (threonine synthase like 2)
- CIAPIN1 (cytokine induced apoptosis inhibitor 1)
- RASSF3 (Ras association domain family member 3)
- ZNF500 (zinc finger protein 500)
- HCN4 (hyperpolarization activated cyclic nucleotide gated potassium channel 4)
- LAMA4 (laminin subunit alpha 4)
- ITGAV (integrin subunit alpha V)
- AXDND1 (axonemal dynein light chain domain containing 1)
- NAXE (NAD(P)HX epimerase)
- MRPS12 (mitochondrial ribosomal protein S12)
- PLCE1 (phospholipase C epsilon 1)
- ATXN7L1 (ataxin 7 like 1)
- EARS2 (glutamyl-tRNA synthetase 2, mitochondrial)
- ASH1L (ASH1 like histone lysine methyltransferase)
- FGF23 (fibroblast growth factor 23)
- RAMP1 (receptor activity modifying protein 1)
- KATNA1 (katanin catalytic subunit A1)
- HSPA4L (heat shock protein family A (Hsp70) member 4 like)
- PIGK (phosphatidylinositol glycan anchor biosynthesis class K)
- CHID1 (chitinase domain containing 1)
- KIF9 (kinesin family member 9)
- DEPDC1B (DEP domain containing 1B)
- RPGR (retinitis pigmentosa GTPase regulator)
- RYBP (RING1 and YY1 binding protein)
- UHMK1 (U2AF homology motif kinase 1)
- NEIL3 (nei like DNA glycosylase 3)
- CTPS1 (CTP synthase 1)
- DZIP3 (DAZ interacting zinc finger protein 3)
- CRYGD (crystallin gamma D)
- RNF169 (ring finger protein 169)
- MOB2 (MOB kinase activator 2)
- TOGARAM1 (TOG array regulator of axonemal microtubules 1)
- CDKN1A (cyclin dependent kinase inhibitor 1A)
- SYT16 (synaptotagmin 16)
- RNF146 (ring finger protein 146)
- POLE4 (DNA polymerase epsilon 4, accessory subunit)
- PGM2 (phosphoglucomutase 2)
- FILIP1L (filamin A interacting protein 1 like)
- PALB2 (partner and localizer of BRCA2)
- RNF25 (ring finger protein 25)
